Mechanistic Model-Guided Study Morphogenesis GSE123074 1
Homo sapiens, Enrichr library RNAseq Automatic GEO Signatures Human

Study: GSE123074
Set type: genes differentially expressed between conditions of a GEO RNA-seq study

Up-regulated or higher (250):
ABCA1, ABCC4, ACAT2, ACKR3, ADAM19, AGL, AGPAT3, AGRN, AHNAK, ALAD, ALDH2, ALPK3, AMOT, ANKH, ANKRD1, ANXA2, ANXA6, APLP2, APOA1, APOC1, ARHGAP28, ARHGEF17, ARL4D, ARPC2, ATP1B1,
B3GNT2, B4GALNT3, B4GALT1, BACE1, BAG3, BAHCC1, BAK1, BCORL1, BMP2, BMP4, BMPER, CALM3, CBFB, CD151, CD177, CD63, CDK6, CEP55, CHD1L, CLDN11, CMTM3, COL27A1, COL4A1, COL4A2, COL5A1,
COL9A2, COL9A3, CPE, CTSZ, CXCR4, DAG1, DCHS1, DENND2C, DKK1, DKK3, DNAJA1, DNAJC15, EDA, ELOVL2, EOMES, EPHA2, EPHB2, EPPK1, FADS2, FAM167A, FAM89A, FARP1, FASN, FBN2, FGFR3,
FGFRL1, FHOD1, FLNC, FOXQ1, FREM1, FRZB, FSCN1, FST, FZD4, FZD7, GAS2L1, GAS6, GATA4, GLIPR2, GNG2, GPR161, GREB1, GREM2, GTF2IP4, HAPLN1, HMGA2, HMOX1, HNF4A, HOMER2, HSPA1A,
HSPH1, IHH, IL17RA, ITGA5, ITGA9, ITLN2, KIF1C, KIF26A, KIF26B, KIFC3, KRT18, KRT8, L1CAM, LAMB1, LEFTY2, LGALS12, LGR4, LGR5, LIFR, LPGAT1, LRATD2, LRP10, LRRN1, LRRN4, LUM,
MACROH2A1, MATN3, MCC, MGAT5, MIXL1, MLLT11, MMP14, MSX2, MTA2, MXRA5, MYADM, MYL12A, MYL4, MYL7, MYL9, MYOF, NAA60, NBPF12, NBPF20, NBPF9, NCOA4, NECTIN2, NETO2, NOG, NPC2,
NQO1, NRG1, NRP1, NUDT4, OXTR, PAQR5, PARVA, PAX6, PCBP4, PCTP, PCYT2, PDZK1, PEG10, PHACTR2, PLCXD3, PLEC, PLEKHA6, PLRG1, PLXNA4, PODXL, POGLUT3, PORCN, PPFIBP2, PRKAB2, PRKCD,
PRSS35, PRTG, PSTPIP2, PVR, RASGEF1B, RASL12, RASSF10, RBM24, RBM8A, RBMS1, RGS5, RHOC, RRBP1, RTN4RL1, RUSC1, S100A10, S100A11, S100A13, S100A14, S100A16, SERTAD2, SEZ6, SH3PXD2B, SIPA1L2, SKP2,
SLC34A2, SLC3A2, SLC7A5, SLC7A6, SLCO2A1, SMAD6, SP8, SPARC, SPHK2, SQLE, SRC, ST3GAL1, ST8SIA1, ST8SIA4, STC1, STMN2, STT3B, SVEP1, TAGLN2, TANC1, TBX3, TDRD7, TMEM150C, TMOD1, TMPRSS2,
TMSB10, TNC, TNFRSF21, TNNC1, TNRC18, TP53I11, TP53INP2, TPM1, TPM3, TRIB1, TRIM2, TSKU, TSPAN14, TSPYL4, TTN, TUBB3, UNC5C, USB1, VAMP8, VIL1, VIM, WLS, ZIC3, ZNF48, ZSWIM5

Down-regulated or lower (250):
LRRK1, ARLN, EDNRB, PLS1, NLGN4X, VSNL1, IQGAP2, TMEM132B, CAVIN1, ATP8B3, DDX25, CRABP1, PGK1, SLC16A3, PCYT1B, PHGDH, GAP43, SLC30A1, GCLC, BTG1, IGFBP2, RIMKLA, SLC16A2, SEPHS1, CRYBG1,
SLC6A15, SEL1L3, AK4, ENO2, CHEK2, CXCL12, TUBB2B, ABLIM1, LDHA, POLR3G, SYT14, ETV1, GRPR, ASPNAT, NANOG, MYSM1, COTL1, SEPTIN3, PRKCB, KDM3A, BNC2, STAT3, RBM47, FOXO1, ARFGEF3,
CHGA, OLFM2, GRM4, PLP1, UPK1A, WDR54, LOX, SYT11, CYFIP2, POU5F1, PROM1, ATP1B2, BNIP3, TERF1, CNTN1, SEMA6A, SYT7, THY1, OAZ2, CLDN4, HOOK1, CCND2, FOXN3, EEF1A1, INSIG2,
TBC1D4, DPPA4, TPI1, GPC4, TAPBP, HLA-DOA, PBX1, ALDOC, PHC1, GPR176, MTFP1, GPC3, EBF2, VAV3, HK1, PPP2R2B, IDO1, PTPRZ1, GLDC, PFKFB4, MBTD1, P4HA1, TXNIP, GLB1L3, UNC13A,
STOX2, SLC5A9, CDH1, LHFPL4, SMIM14, ZNF219, VASH2, TRERF1, SLC2A1, CDA, TPD52, RBPJ, ATP2A3, FAM162A, FGF11, SFRP2, GAPDH, DNMT3B, PLAAT3, NOVA2, TUNAR, INPP5D, WEE1, RHOU, KAT7,
CAMK1D, PLOD2, DPYSL3, EPHB1, ERBB3, OLFML3, PMAIP1, HLA-A, PMEL, VKORC1, MACC1, EPHA1, HILPDA, EDIL3, PAK1, CYP2S1, LIMA1, GFPT2, NFE2L3, VAT1L, BNIP3L, TOX, CD24, HCN4, ADD2,
GAL, VWDE, RBPMS, PSIP1, CBR1, TMEM178B, MTCL1, PRDM14, PGBD5, HK2, FGF2, PIM2, DCLK1, PDK1, TUBA4A, ABHD12B, DDIT4, ROBO1, LRP11, MYO1E, THBS2, PCNX2, SCGB3A2, MGAT4C, CDCA7L,
MT1G, LPAR3, SCG3, SCAMP5, COXFA4L2, NFASC, GABRP, SALL3, FAM131B, USP44, FGD5, SLC7A8, LINGO1, SOX2, PHC1P1, SYT6, MT2A, CTBP2, PAM, NPR1, TKT, PLBD1, WSCD1, IRF2BPL, RAP1GAP2,
CTSC, SALL2, CNMD, DDAH1, ZGRF1, FLT1, NANOGP8, TOX3, PGAM1, SAMHD1, DACT1, GPR160, GPI, EPB41L4B, RPL39L, ZNF398, ALDOA, PYGL, ATXN3, OSBPL10, RIMS4, SOX4, LCK, PACSIN1, CLU,
HHLA1, JAG1, GALNT3, DARS1, UGP2, TBC1D8, SPRY1, NELL2, ATP1A3, EFNB2, ATCAY, SNTB1, ZNF589, CIART, CAMKV, PIWIL2, NUP210, NEURL1B, ZDHHC22, ATXN7L1, EIF2AK4, SULF1, SYT4, CKMT1B, FAR2P2
